Organism: Homo sapiens
Source: Harmonizome dataset NIBR DRUG-seq U2OS MoA Box Gene Expression Profiles
Set type: drug perturbation
Association: gene-drug perturbation associations by differential expression of gene following drug perturbation
Measurement: gene expression by RNA-seq

Increased expression (37):
RPS16, FKBP1A, PDIA4, NT5DC2, ZNF90, CSNK2B, SLC12A7, SERP1, NDUFA11, RPS15, PLEC, PPDPF, PCOLCE, RPL37A, FUOM, PRAF2, ATP5MC1, HSD17B10, CDC20, RPS5, APRT, PKMYT1, EIF5AL1, PPP1CA, MFAP2,
C12orf57, BCAR1, COX8A, SEC61A1, NDUFB7, NOC4L, NPLOC4, BLVRB, MYL2, FLCN, SNRPD2, MYH7

Decreased expression (62):
HRNR CUTA PXMP2 DPH7 SMCO4 ACTN1 LOC102724023 SOAT1 TRIM37 PGF UQCRFS1 SNRPC DNM1L METTL23 ZNF281 STX3 SCHIP1 MRFAP1L1 HNRNPAB RBM3 KRT34 AFG3L2 S100A10 SRSF9 SF3A1
KTN1 PPP4R1 MED27 PFN2 POC1A RSAD1 UBE2N CBX2 PSMG3 NCBP2AS2 NOB1 GGCX SPECC1 TMEM33 ACTG1 PRDX3 NAE1 ELAVL1 PTPN21 B4GALT4 NFKBIA SIK3 USP32 DEXI SEC61A2
PTGFRN MAP1LC3B CENPW AP3S1 MBTPS1 RDH14 FTSJ3 CRLS1 HEATR1 ARPC2 NCOR1 HSPB8

Gene set: CB-36-QH71_0.01uM
Dose=0.01uM, 2-[5-[(E)-4-(diethylamino)-4-oxobut-2-en-2-yl]-2-phenoxyphenoxy]acetic acid (Novartis, 10500172)
Link: https://pubchem.ncbi.nlm.nih.gov/compound/10500172
